Organism: Homo sapiens
Source: Harmonizome dataset CM4AI KOLF21J CRISPRi Gene Perturbation Atlas
Set type: gene perturbation
Association: gene-gene perturbation associations by differential expression of gene A following perturbation of gene B
Measurement: gene expression by RNA-seq

Increased expression (246):
OR5P3, C1orf116, PCDHB4, CNTNAP4, MRPL53, VSTM2B, EPB42, AADACL3, AIFM3, PDE7B, C6orf58, OLIG1, CYP2E1, KLRK1, COL20A1, CSRP3, NR1H4, CARD16, SLC5A9, FGD2, FAM167A, PROKR1, AKR7L, AKAP14, PI15,
NFAM1, UCN3, TTLL9, C8orf74, MUC22, RASSF6, BMP5, ASGR2, TMC2, GYS2, MYL5, MYL7, PRR22, MYRFL, PTGER2, RSPO3, LBP, KCNMB1, GIMAP4, ARHGEF15, ADGB, THRSP, RGL4, BHLHE40, NOTUM,
B3GALT2, GPAT2, LOC124905976, SEPTIN14, BNC1, AHNAK2, RHCG, OR2T8, SPRR2F, C9orf43, LMNTD2, LMNTD1, TRIM31, ADRB3, EIF2S3B, NECTIN4, SPMIP2, TEX53, SMIM47, LY6S-AS1, SYT15B, CFAP97D2, TEX55, CFAP157, BNIP5,
H3-5, H1-6, IGSF22, PCDHGC3, IL31RA, TNFRSF19, CLDN5, CCDC17, DTHD1, NKX2-5, PCDHA7, TMEM229B, LIPJ, PDILT, GJA5, LYSMD1, IDO2, NPIPB8, SAMD11, UTS2, RGS22, PGLYRP2, CFAP45, SH3TC2, ADGRG1,
OVOL3, SIM2, LDHAL6A, GJA3, GAD1, KMO, SPTBN5, NACA2, TSNAXIP1, RGS13, ZNF541, EBLN1, RSPH10B2, KLHL6, ADGRD1, PSG8, HGFAC, CSDC2, RIBC1, NTSR1, PRSS55, LHX2, CLEC1A, OR1B1, TRIM7,
CSPG4, HTR2B, SDR42E2, HSPA1L, CAMK2A, FSHR, SPATA9, NT5DC4, CHRNA2, LRRC19, CALR3, TPPP2, PIP, HLA-DOB, KLK7, ZNF843, COL9A1, HAVCR1, F2RL2, SLC47A2, CDH10, CTSO, P2RY13, LYL1, GRIN3B,
P2RX1, MESP2, OR10A2, PRSS21, ZPBP, SERPINB7, FOXO6, SNAI2, A1CF, SLCO1C1, SMPD1, KIF19, NLRP9, IRX5, DHRS2, TPH1, IRX4, TTC22, ANXA2R, CLCNKB, RASA4, PTCRA, MST1, MFNG, SOX30,
NOTCH4, FAIM2, SUN3, CLCA1, CMPK2, GH2, PRSS22, TRPM2, VEGFC, OGFOD2, SLC23A1, TESK1, SOX15, LRRC37A, HSPH1, BTBD17, ZFP36L2, GALM, DPY19L4, VPS26C, CCDC97, SPG11, TAS2R20, DCHS2, KIF16B,
BIK, BTBD9, FRAT1, TUBB1, ADGRE5, LARGE2, CCDC63, RPS21, B3GALT1, CHODL, PRIM2, GDPGP1, RPGRIP1, ARHGAP32, TTC4, AGPAT1, ELOVL7, TRIM34, CYB561D1, TRPC3, C2, PRRT3, QSER1, CLDN23, UHRF1,
KLHDC3, FAM133B, MRPL23, THAP9, TAF4, MAGEF1, MED13L, C17orf67, OCRL, ZNF486, TENM2, EIF5AL1, CEP83, MEMO1, ZFP62, C19orf33, WDR55, ANKUB1, F8A1, CTHRC1, ZFAND3

Decreased expression (107):
- CCDC178 (coiled-coil domain containing 178)
- INPP4B (inositol polyphosphate-4-phosphatase type II B)
- SLFNL1 (schlafen like 1)
- ZNF311 (zinc finger protein 311)
- FRMPD1 (FERM and PDZ domain containing 1)
- SLC46A3 (solute carrier family 46 member 3)
- BOLA2B (bolA family member 2B)
- TRPV2 (transient receptor potential cation channel subfamily V member 2)
- ABCG4 (ATP binding cassette subfamily G member 4)
- CRX (cone-rod homeobox)
- C12orf42 (chromosome 12 open reading frame 42)
- ANKRD7 (ankyrin repeat domain 7)
- PLA2G15 (phospholipase A2 group XV)
- GLRA1 (glycine receptor alpha 1)
- RAMP1 (receptor activity modifying protein 1)
- PROKR2 (prokineticin receptor 2)
- MAP3K6 (mitogen-activated protein kinase kinase kinase 6)
- SPCS2 (signal peptidase complex subunit 2)
- ATP6V1G2 (ATPase H+ transporting V1 subunit G2)
- C1QTNF2 (C1q and TNF related 2)
- TLR2 (toll like receptor 2)
- ZC3H11C (zinc finger CCCH-type containing 11C)
- IFIT2 (interferon induced protein with tetratricopeptide repeats 2)
- PCDHB14 (protocadherin beta 14)
- PCDHA4 (protocadherin alpha 4)
- PCDHA6 (protocadherin alpha 6)
- TMEM229A (transmembrane protein 229A)
- TAS2R31 (taste 2 receptor member 31)
- DPF3 (double PHD fingers 3)
- SLC5A5 (solute carrier family 5 member 5)
- DACT3 (dishevelled binding antagonist of beta catenin 3)
- PABPC4L (poly(A) binding protein cytoplasmic 4 like)
- CLRN1 (clarin 1)
- PKHD1L1 (PKHD1 like 1)
- CISH (cytokine inducible SH2 containing protein)
- NCR1 (natural cytotoxicity triggering receptor 1)
- ITGB7 (integrin subunit beta 7)
- ADAM8 (ADAM metallopeptidase domain 8)
- C4orf50 (chromosome 4 open reading frame 50)
- TRIM9 (tripartite motif containing 9)
- TRIM54 (tripartite motif containing 54)
- PCDHGB7 (protocadherin gamma subfamily B, 7)
- PLRG1 (pleiotropic regulator 1)
- CYP7B1 (cytochrome P450 family 7 subfamily B member 1)
- SCARF2 (scavenger receptor class F member 2)
- FBXW12 (F-box and WD repeat domain containing 12)
- EME2 (essential meiotic structure-specific endonuclease subunit 2)
- DEPTOR (DEP domain containing MTOR interacting protein)
- WBP4 (WW domain binding protein 4)
- ASMTL (acetylserotonin O-methyltransferase like)
- MGLL (monoglyceride lipase)
- CMIP (c-Maf inducing protein)
- GTF3C4 (general transcription factor IIIC subunit 4)
- TIMM10B (translocase of inner mitochondrial membrane 10B)
- CLTC (clathrin heavy chain)
- PLEKHF1 (pleckstrin homology and FYVE domain containing 1)
- LINC02983 (long independently transcribed non-coding RNA 2983)
- ZBTB32 (zinc finger and BTB domain containing 32)
- SERF1B (small EDRK-rich factor 1B)
- GOLGA6L10 (golgin A6 family like 10)
- SCARA3 (scavenger receptor class A member 3)
- ATP5MC3 (ATP synthase membrane subunit c locus 3)
- KIAA1614 (KIAA1614)
- SH2B1 (SH2B adaptor protein 1)
- POMP (proteasome maturation protein)
- MAP3K1 (mitogen-activated protein kinase kinase kinase 1)
- ISOC2 (isochorismatase domain containing 2)
- ABCB8 (ATP binding cassette subfamily B member 8)
- LDAF1 (lipid droplet assembly factor 1)
- ADAMTS6 (ADAM metallopeptidase with thrombospondin type 1 motif 6)
- PRRC2A (proline rich coiled-coil 2A)
- NUP214 (nucleoporin 214)
- CHGA (chromogranin A)
- ATP5PF (ATP synthase peripheral stalk subunit F6)
- MRAP2 (melanocortin 2 receptor accessory protein 2)
- FPGS (folylpolyglutamate synthase)
- SOCS2 (suppressor of cytokine signaling 2)
- PDGFB (platelet derived growth factor subunit B)
- CPNE7 (copine 7)
- ZFP69 (ZFP69 zinc finger protein)
- CD36 (CD36 molecule (CD36 blood group))
- CCDC24 (coiled-coil domain containing 24)
- CD4 (CD4 molecule)
- IFT88 (intraflagellar transport 88)
- KSR1 (kinase suppressor of ras 1)
- SLC25A6 (solute carrier family 25 member 6)
- SEMA3C (semaphorin 3C)
- ATXN1 (ataxin 1)
- SPC25 (SPC25 component of NDC80 kinetochore complex)
- CRNKL1 (crooked neck pre-mRNA splicing factor 1)
- LAGE3 (L antigen family member 3)
- DSP (desmoplakin)
- NRBP1 (nuclear receptor binding protein 1)
- GFPT1 (glutamine--fructose-6-phosphate transaminase 1)
- TMEM150A (transmembrane protein 150A)
- BCL6B (BCL6B transcription repressor)
- MTNR1A (melatonin receptor 1A)
- CERCAM (cerebral endothelial cell adhesion molecule)
- PPTC7 (protein phosphatase targeting COQ7)
- RIBC2 (RIB43A domain with coiled-coils 2)
- ZBTB47 (zinc finger and BTB domain containing 47)
- CXADR (CXADR cell adhesion molecule)
- SSBP1 (single stranded DNA binding protein 1)
- UBE2A (ubiquitin conjugating enzyme E2 A)
- USP51 (ubiquitin specific peptidase 51)
- ANO6 (anoctamin 6)
- PFDN5 (prefoldin subunit 5)

Gene list: COMMD4
COMM domain containing 4.  (NCBI Entrez Gene Database, 54939)
